Organism: Homo sapiens
Source: Harmonizome dataset LINCS L1000 CMAP Chemical Perturbation Consensus Signatures
Set type: small molecule perturbation
Association: gene-small molecule associations by differential expression of gene following small molecule perturbation
Measurement: gene expression by L1000 assay

Increased expression (35):
- H2BC12 (H2B clustered histone 12)
- MAP7 (microtubule associated protein 7)
- H2BC9 (H2B clustered histone 9)
- H1-2 (H1.2 linker histone, cluster member)
- SESN1 (sestrin 1)
- GAS2L1 (growth arrest specific 2 like 1)
- NDUFAF1 (NADH:ubiquinone oxidoreductase complex assembly factor 1)
- LEFTY1 (left-right determination factor 1)
- KIF20A (kinesin family member 20A)
- PODXL (podocalyxin like)
- LRRFIP2 (LRR binding FLII interacting protein 2)
- AURKA (aurora kinase A)
- DYNLL1 (dynein light chain LC8-type 1)
- ARHGAP45 (Rho GTPase activating protein 45)
- MT1E (metallothionein 1E)
- U2AF1 (U2 small nuclear RNA auxiliary factor 1)
- CCNA2 (cyclin A2)
- PLK1 (polo like kinase 1)
- REXO2 (RNA exonuclease 2)
- H2AC6 (H2A clustered histone 6)
- GAL (galanin and GMAP prepropeptide)
- PRKAR2A (protein kinase cAMP-dependent type II regulatory subunit alpha)
- CDC20 (cell division cycle 20)
- CELA2B (chymotrypsin like elastase 2B)
- PSMD9 (proteasome 26S subunit, non-ATPase 9)
- TPM1 (tropomyosin 1)
- PSMD12 (proteasome 26S subunit, non-ATPase 12)
- CASP10 (caspase 10)
- CELA3B (chymotrypsin like elastase 3B)
- PLA2G1B (phospholipase A2 group IB)
- CDA (cytidine deaminase)
- LARS2 (leucyl-tRNA synthetase 2, mitochondrial)
- COBL (cordon-bleu WH2 repeat protein)
- LRRC59 (leucine rich repeat containing 59)
- H2BC5 (H2B clustered histone 5)

Decreased expression (35):
UBE2C, SNAP25, CDK1, TOP2A, PCNA, TOMM70, TNFSF13B, UBE2A, FIS1, RRM2, SEC23B, PAX5, TPT1, KIF11, MCM6, CRNKL1, TRPC1, ATP1B1, HELLS, FCER2, ZWINT, RAD51AP1, INA, CCNE2, KALRN,
HYAL4, DNA2, SSR2, SULF1, PHKA2, ZFP37, GINS1, RGS17, CHEK2, ZNF133

Gene list: FQI-1
